# BRD-K53443480

Organism: Homo sapiens
Source: Harmonizome dataset LINCS L1000 CMAP Chemical Perturbation Consensus Signatures
Set type: small molecule perturbation
Association: gene-small molecule associations by differential expression of gene following small molecule perturbation
Measurement: gene expression by L1000 assay

Increased expression (7):
E2F2 STAP2 DHDDS DNM1L CASP10 MAP7 SNAP25

Decreased expression (4):
TUBB6, CIAO3, MYOM2, SIRT3
